Gene list: O-Glcnacylation Age-Related Switch Mature GSE143388 3
Species: Mus musculus
Database: Enrichr library RNAseq Automatic GEO Signatures Mouse
Study: GSE143388
Set type: genes differentially expressed between conditions of a GEO RNA-seq study

Up-regulated or higher (250):
1110038F14Rik, Aamp, Abca1, Abhd4, Abtb1, AC149090.1, Acad8, Acadvl, Aco2, Acp6, Adm, Adrb2, Agpat4, Aldh3b1, Anapc2, Ankrd27, Anxa2, Ap2m1, Apol9a, Arhgap1, Atat1, Atp6v0b, Atp6v1f, Atraid, B9d2,
Bax, Bcat2, Bmyc, Btg2, Cald1, Cavin1, Ccm2, Ccn1, Ccnd2, Ccs, Cd1d1, Cd81, Cdh13, Cdh26, Cdh4, Cdk2ap2, Cdkn1a, Chga, Chid1, Chmp1a, Chmp2a, Cisd3, Clybl, Cmtm3, Cnpy2,
Coa3, Col5a2, Cope, Cpq, Cpt1c, Cpt2, Creb3, Crip2, Csdc2, Cst3, Cuedc2, Cyb5r3, Cyp4f13, Cystm1, Dcxr, Ddx56, Dglucy, Dnaaf9, Dpp3, Dse, Dusp6, Dvl3, Dynlt1b, Ech1, Ecrg4,
Edem2, Eola1, Ephx1, Exoc7, Fam131a, Fam234a, Fbh1, Fbn2, Fbxo6, Fcgrt, Flot1, Fsd1, Fstl1, Ftl1, Fuca1, Galnt18, Gm14138, Gm15500, Gmpr, Golga7b, Grn, Gsn, Gstm1, Gstm2, Guk1,
H13, H2-D1, H2ac18, H2ac25, H2aj, Hmgcl, Hsd17b10, Idh3g, Ifi27, Ifit1, Ifitm2, Ifitm3, Ift46, Il11ra1, Ilf3, Itm2b, Itm2c, Jcad, Kirrel3, Klc1, Klf10, Lamtor2, Larp1, Ldhb, Letm1,
Lgmn, Lmbr1l, Lmna, Lmo4, Lonp2, Lrpap1, Mafg, Maged1, Maged2, Mdh2, Mfge8, Mgst3, Mgat1, Mrpl24, Mtg1, Mxd4, Mxra8, Myl12b, Myl6, Nagk, Napa, Naxe, Ncan, Ncs1, Ncstn,
Ndufb11, Nelfb, Arc, Nop53, Npas3, Npdc1, Nucb1, Otub1, P2rx4, P3h1, Pakap, Pdrg1, Pfkl, Pgam1-ps2, Pik3ip1, Pipox, Plcd4, Pld3, Plin2, Plk2, Poldip3, Ppic, Ppp1r15a, Prdx2, Prdx5,
Prrc1, Psma7, Psmb3, Psmb6, Ptgds, Pxdn, Rab29, Rabac1, Rbfa, Rnaset2a, Rnaset2b, Rnf114, Rnf122, Rnf6, Rprm, Rrp36, S100a10, Safb, Sdc4, Sdf2, Sdf4, Sdhb, Selenow, Serf2, Serpine2,
Serpinh1, Sfxn3, Sh3bgrl3, Sh3glb2, Sin3b, Slc25a25, Slc25a35, Slc31a2, Slc3a2, Slc66a3, Smoc2, Snap47, Sod1, Sod3, Spryd3, Srpra, Sting1, Stk25, Stoml1, Syt11, Tango2, Tbcc, Tbrg1, Tle6, Tm2d3,
Tm4sf1, Tmbim6, Tmed9, Tmem106c, Tmem234, Tnc, Top3b, Trf, Trim35, Trim45, Tspan15, Tspan17, Ttc5, Tuba1a, Ubb, Ubb-ps, Ube2l6, Uqcr11, Uqcrc1, Vmac, Yif1a, Yif1b, Zfyve21, Zmynd8, Zwint

Down-regulated or lower (250):
1700066M21Rik, 4833439L19Rik, Abhd2, Actr3, Adgrl2, Anp32a, Anp32e, Ap3s1, Apmap, Arf4, Arfip1, Arl8b, Arxes2, Atad2, Atic, Atp1b3, Atp5pb, Azin1, B230219D22Rik, Birc6, Bmpr1a, Bmpr2, Bpnt2, Bub1, Calcrl,
Casp3, Cbl, Cbx5, Ccdc50, Ccna2, Ccne2, Cd164, Cdc27, Cdc42, Cdc50a, Cdkn1b, Cenpk, Cetn2, Cfl2, Ckap2l, Cks2, Clcn3, Cnih1, Cnot9, Cse1l, Cul5, Dck, Ddx6, Dhcr24, Dhfr,
Dmd, Dnaja2, Dock10, Dph3, Ect2, Ednrb, Eif1a, Eif2s1, Eif5a2, Eloc, Eny2, Ep300, Erhrt-ps, Erp44, Etf1, Etv5, Fads1, Fam111a, Fignl1, Fth1, Fzd3, Gabrg1, Cycs, GM15662, Gng12,
Golph3, Gtf2a2, H3c15, H3f3a, Hat1, Hba-a2, Hbb-bs, Hip1, Hmgcs1, Hnrnpa2b1, Hnrnpdl, Hnrnph1, Hsd17b12, Hspa4, Hspd1, Id2, Idi1, Igfbp4, Ipo5, Isca1, Itgb1, Ivns1abp, Kat6a, Kcnj16, Kif11,
Kif15, Knl1, Laptm4b, Lars2, Dld, Lifr, Lims1, Lin7c, Lratd1, Lrrc58, Lsm12, Mat2a, Mdc1, Mest, Mmgt1, Mob1a, Mob4, Pfn2, Msantd4, Msmo1, mt-Atp6, mt-Atp8, mt-Co1, mt-Co2, mt-Nd1,
mt-Nd2, mt-Nd3, mt-Nd4, mt-Nd4l, mt-Nd5, Mtap, Mtpn, Mtrnr2l7, Myo6, Naa50, Nap1l1, Nasp, Ncald, Ncapg, Ncapg2, Ndc1, Neto2, Nnat, Npm1, Nptn, Nptx1, Nucks1, Nuf2, Nup58, Nusap1,
Ogt, Olig1, Olig2, Oxr1, Pafah1b2, Pank3, Pbk, Pclaf, Peak1, Peg3, Plaa, Pola1, Pole3, Ppp1r2, Prrc2c, Psat1, Ptges3, Ptgr2, Ptp4a1, Ptpn14, Ptprz1, Rab18, Rab2b, Rab5a, Rabif,
Ranbp2, Rap1b, Rbmxl1, Rhoq, Rrm1, Rtkn2, Scaf11, Scd2, Selenof, Sertad2, Setd5, Sh3bgrl, Ska2, Slc38a2, Slc39a10, Slc4a4, Slfn9, Smarca5, Smim15, Snhg11, Spc25, Sppl2a, Srcap, Srsf1, Srsf3,
Stag2, Stard4, Stmn1, Strap, Sumo2, Supt16, Sypl1, Tdg, Tfrc, Tm9sf3, Tmed2, Tmem167, Tmem35a, Tmem47, Tmem68, Tmod2, Tmx1, Tnpo1, Tomm20, Top2a, Tor1b, Tpd52, Tpp2, Trib2, Trim59,
Tuba1c, Txnl1, Ube2d2a, Ube2d3, Ube2e1, Ube2n, Ube2v2, Ube3a, Ubqln1, Uchl5, Uggt1, Ugp2, Uhmk1, Usp46, Vbp1, Vma21, Wasf2, Ywhae, Ywhag, Ywhaz, Zdhhc9, Zfp266, Zfp275, Zfp871, Zranb2
